# MAP2K3 knockdown 96h HCC515

Organism: Homo sapiens
Source: Enrichr library L1000 Kinase and GPCR Perturbations
Set type: genes differentially expressed after knockdown, knockout, mutation or overexpression of the named gene
Resource: https://clue.io/

Up-regulated or higher (300):
ABCA5, ABCB8, ABHD6, ACE, ACTB, ADGRB2, ADGRB3, ADGRG3, ADGRL4, ADRA1A, ADRA1B, ADRB2, ALG8, AMOT, AMPD3, ANAPC10, ANK1, ANKRD34C, ANKRD7, AP4E1, AP5S1, APOBEC2, APTX, ASCL3, ATP6AP2,
AUP1, B3GNT2, B4GALT7, BAG5, BAIAP3, BCL3, BLZF1, BMP1, C14ORF56, C1orf21, C1R, CALM2, CARF, CASKIN2, CASQ2, CCDC144A, CCDC33, CCR10, CDKAL1, CDKL3, CDKN1A, CGGBP1, CLEC7A, CNTLN, CNTNAP3B,
COL4A3, COQ2, COQ3, COX11, CPLX2, CYB561D2, CYP3A43, CYP51A1, DAPK2, DDR2, DLG2, DMXL2, DNAH2, DNMT3L, DOCK3, DOCK9, DOK3, DPY19L1P1, DSCR4, DYRK1A, DYRK3, EFNB1, EIF4G2, ERCC2, FAM182B,
FAM204A, FAM86C1P, FAR2, FCGR1BP, FOXB1, FRMD4A, GADD45A, GAPDHS, GFRA2, GLI2, GLRX2, GMEB2, GOLGA2P5, GPR32, GPSM2, GRB10, GTPBP10, HAPLN2, HDAC11, HECTD4, HES2, HHAT, HMCES, HOXB3, HRK,
HSPA14, HSPG2, HTR2C, HUNK, HYDIN, IDI2-AS1, IER5, IFT81, IGL, IL25, ITGAL, JRK, KATNA1, KCNK13, KIAA0319, KIAA1654, KIR2DL1, KIR2DL2, KLHL22, KLHL41, KLHL9, KLRA1P, KRTAP4-7, L3MBTL1, LANCL2,
LARP4B, LARS2, LBX1, LCMT2, LECT2, LHFPL2, LINC02249, LIPG, LOC100130331, LOC100506162, LOC1720, LRPPRC, LRRC3, LRTM1, LTF, LYN, LYPD1, LYRM2, MAL, MAP2K5, MAP7D3, MAPKAPK5, MAST1, MCCC1, MCF2L-AS1,
METTL5, MINDY3, MLLT10, MPL, MRPL44, MSH4, MST1L, MTA1, MUSK, MYH15, MYH7B, MYLK3, MYO7B, MZT2A, NAALAD2, NAV2, NBR2, NCOR2, NFYB, NMD3, NME5, NOP14-AS1, NPFF, NPR3, NPRL3,
NRDE2, NRG1, NRXN1, NUDT4, OGA, OGN, OR5I1, P2RY4, PAK1, PALLD, PAN2, PBRM1, PCDHA3, PCDHGA11, PCDHGA3, PDE4D, PDHA1, PDIA5, PER2, PER3, PGCKA1, PHAF1, PHF20, PHLPP2, PIP4K2B,
PITPNA, PLCE1, PLEC, PNPLA2, PPP1R14B, PPP4R4, PPY2P, PRKAR1B, PRSS23, PSG1, PSG6, PTP4A1, PYGO1, RAB11FIP1, RAB26, RAB5A, RAD51B, RASAL2, RBMS2, RCL1, RFPL3S, RGS12, RHOA, RIOX1, RNF139,
RNF32, RPL26, RPL3, RPL37A, RPS15, RPS9, RREB1, RXRG, S1PR1, SAFB, SAP30, SCAND1, SCFD1, SCN11A, SCN3B, SEMA3D, SESN1, SGCB, SHH, SIRT1, SIRT3, SLC19A1, SLC19A4P, SLC25A23, SLC35F6,
SLC39A9, SLC4A1AP, SLC5A12, SLC6A2, SLC7A4, SLC7A6, SMAD2, SMC5, SNAPC3, SND1, SOX18, SPA17, SPATA2, SPPL2B, STX3, STXBP1, STXBP6, TBC1D30, TBKBP1, TCP1, TECPR2, TFAM, TFDP2, TG, THBS4,
TIMM10, TMEM140, TNFAIP1, TNFRSF11A, TPTE, TRAF2, TRIM37, TRMT44, TRPC5, TTLL5, UCP3, UPF3B, UQCRFS1, USP4, USP53, VPS13D, WDR19, WDR5B, WTAP, YAF2, ZFP2, ZNF174, ZNF205-AS1, ZNF484, ZNF493

Down-regulated or lower (300):
UBE2C PATJ GDF15 UNC93B1 IGLV6-57 KLF15 TINF2 PLEKHB2 GNB1L FOXN3-AS2 CACNA2D3 NOL6 SPR ZIC4 ZNF550 TTC38 KLF17P1 CD63 PTGER3 EPO TACR2 PTCRA DAZAP1 FHL3 ARFGAP1
CDKL5 LOC81691 IFNA21 SLC8A1 PRKAA1 CAPN9 TLE6 SPTA1 PHLDA3 ASIP RBPJL GABRA4 ZNF507 HAMP LLGL1 ARSF NAB1 RFPL3 PPP1R26 LINC00652 CCR6 NDUFAF5 OCA2 MROH7 NR2E1
GSN-AS1 COPS7A TUT1 RAD54L2 NABP2 OPA1 GAD2 MIER2 MED27 TEX13A ACSM1 FRMD8 RPL30 FAM168B LPCAT3 PRDM11 PF4V1 WASHC4 AFF2 ROM1 MEPE DCLK2 PSMB1 ZNF35 SMYD5
LLPH PSG9 ARMC7 GMEB1 C13ORF41 CENPM DDX47 OR1A1 TVP23B SYCE1L WNT10B RNLS PTPRJ ATP6AP1 ZNF574 FLJ11292 RAPGEF1 ACAA2 ATXN3 PDCD2 NMT1 ARHGAP1 FNDC3A MYL3 ZNF654
MPHOSPH10 AMHR2 ZNF280B CRYM KIF1C WHR1 GLP1R ERICH1 NFATC1 ARMCX4 ISOC2 FKBP15 RAI1 BRIP1 RHO SRSF6 PHLDB1 HTR1E MAP3K10 OVOL1 IGHG1 CYTH3 KAT6A ARSB HOOK2
EPB41 RGCC HLA-B OR7C2 CDKL1 ARHGDIB CRELD1 GRIN2B SUN2 HPSE ENOX2 MAST2 SLC66A3 P3H2 CCZ1 TTLL3 RNF19A VAMP4 DRICH1 MTMR8 SLC66A1 ADTRP FASLG TACR1 RRH
CCL25 PSME2 CEP135 RPL18 MRC2 PLIN3 NR6A1 GYPE CHRM5 KCNV2 MR1 CUX1 SCAND2P FETUB SEMA7A CLDN11 CDC37L1 NTN3 KCNA10 CACNA1I SCAMP1 TRIB3 TMEM63A CWH43 APBA2
TCF15 OR2H1 TMEM8B WNK1 CYP2C9 RAB40C SP4 HACL2 SLC5A2 CIITA H2AC15 SDHAF3 PDE3A GRIA4 GPR3 LINC01565 TSPY1 PAK5 H4C8 HECW1 ZNF79 OR12D2 DENND1B SOCS3 ABCB6
PCDHB1 GRM6 UFL1 TES SLC4A4 COPS7B MORC3 SMARCD1 PPIB GABPB1-IT1 SLITRK2 E2F1 SFT2D2 TAT ZC3H7B MYCBP TMOD1 NR4A3 CNGA3 TAAR5 CCDC47 SAMD14 WDR55 PCDHA2 KSR1
FLNC GNRH2 VWA1 SAMD4B SORCS3 PRKCD DDAH1 ATP2B4 CDC42EP4 CRYBA4 NIN CACNG5 PIK3C3 GAPDH ACTR1A RPS14 SEMA6C STK16 GYS2 REG1CP MAP3K13 C3 MGAT3 POLG SLC25A4
H3C6 KAT7 RABGGTA SHC1 CMA1 TMPRSS5 KRT19P2 H2BC3 LOC100131510 ADM2 LHX3 RABL6 HLA-DOA SREK1 CYP20A1 DBT LOC729164 SAP130 OR2S2 TNPO2 DIO2 TREX1 UCP1 MEA1 GPR107
DHODH RPL32 CAND1 NAGLU PACRG SMIM2 NKX6-1 HRH4 CXCR1 LMF1 RAB28 NDST2 RPL28 LILRA5 F7 FTCD FASTK LOC57399 CUEDC1 OR12D3 ARMC6 INO80B RALA GJD2 SLC15A3
